Organism: Homo sapiens
Source: CM4AI KOLF21J CRISPRi Gene Perturbation Atlas, Harmonizome

Up-regulated genes (197):
ACER1, GRAMD1B, DIRAS3, LY6L, GPR151, FITM1, PCDHB8, ART4, ABCB11, IFI44, CD5, AKR1B15, DEFB108B, BTK, WIPF1, PLXNA4, MLNR, ROBO4, SLC6A20, SULT6B1, PSMD6, DRC7, METTL25B, ATP5ME, TFEC,
GPR61, CCL3, GJB5, SLC2A5, EZHIP, RPLP2, SRGAP2, ARPC1B, ABCA6, SEPTIN2, IFNL1, CTRB1, CERKL, CCN5, KRT86, TRIB1, IFIT2, TBC1D3I, DNAJC14, HTD2, IREB2, SAMD9, HOOK2, FOXN4, MRPS18C,
TAL2, LMTK2, GAPDH, PPIH, CYP26B1, AMPD1, OAS2, ENPP6, PIGW, NRAS, ITK, ACKR1, ARSG, DNAAF9, C1QTNF1, AGBL1, SLC6A17, CPB1, WDR87, UBE2L5, ETV3L, EBF2, OOSP3, TNFRSF13B, MAGEA3,
RNF39, CDH19, HAVCR1, IFNL4, ZBTB40, CDKN2C, ERICH4, PPBP, LBR, SCNN1D, TRPV5, SLC13A1, SLC28A2, MRFAP1L1, FOXK2, RIGI, CAGE1, CH25H, CSGALNACT2, IFIT3, NR2F1, CGB7, RHAG, TAS2R42, CHID1,
MUC12, PPM1A, RAET1G, PRH2, OTOP2, C11orf97, DSG1, ANXA2, COXFA4, G2E3, MRLN, DERPC, SELPLG, GSDMC, FOXL3, DOK7, MRPL51, INSYN1, BTBD16, KLF2, CDON, SLC2A2, CD160, ACTL10, TINF2,
LHX2, HTR3D, ING1, TMPRSS11F, RPL35, ZACN, RTL9, FETUB, AKR7A3, CCL5, FUT5, RASIP1, IFIT1, TAB3, PDCD1, SS18L1, NDUFA11, PGR, RPS10, HECTD4, ARMH2, DAO, CA6, MAP1LC3C, MPP4,
TMPRSS15, SYTL5, ATF5, CFAP107, BOC, VXN, ICOSLG, ILF2, SCNN1B, OXGR1, VMP1, GPR4, CARD16, LOC124900192, DEPP1, SDSL, CNTN2, ZC3H12D, IQCF1, FOXL1, GAL3ST4, SCTR, RPS6KA3, ANXA8, THSD1,
PKD2L1, VWA8, DGUOK, C19orf33, VWA5B2, TRPM8, ERVFRD-1, RGCC, STMN2, CDRT15L2, SBK3, ZDHHC6, KRT39, CORT, RIPPLY3, SLC6A18, LRTM3, GNAT2, ZMAT2, MTCL2, RNF115, LRRC74A

Silenced gene: GPR27
